Set: GPRC5B knockdown 96h HA1E
Species: Homo sapiens
Database: Enrichr library L1000 Kinase and GPCR Perturbations
Set type: genes differentially expressed after knockdown, knockout, mutation or overexpression of the named gene
Resource: https://clue.io/

Up-regulated or higher (300):
AATF, ABCD4, ABHD11, ABHD18, ACSL5, ACTL6A, ACTR8, ADCY9, ADGRE3, AFF2, AGFG2, AIMP2, ANK1, APOO, AQP8, ARHGAP24, ARHGAP26, ARID3B, ARSD, ASCL3, ATF7IP2, ATG10, AVL9, B9D1, BAZ1B,
BCAS2, BCKDHB, BRCA1, BTN2A1, BTN2A2, C11orf24, C2CD2, CA5B, CAPN5, CARS1, CCDC170, CCDC33, CCL11, CCNA1, CD40LG, CDADC1, CDH1, CDKL3, CENPE, CENPU, CEP63, CGRRF1, CHRM2, CHRNA6, CIITA,
CLXN, CNIH4, CNN1, CNNM1, COASY, COG5, COLQ, COQ8A, CRHR1, CRK, CTAGE11P, CTIF, CZIB, DCPH1, DDX1, DDX19A, DGCR6L, DHRS7, DIAPH2, DIS3, DNAH2, DNAI2, DNASE2B, DND1, DPM1,
DPP8, DROSHA, DUSP2, DUSP22, EBF2, EDNRB, EGFR, EIF2B5, ELOVL5, ELOVL6, ELP6, ENOX2, ENY2, EPB41, ERICH1, ETV1, EYA3, FAM110B, FAM149B1, FASTKD4, FUT3, GAPDHS, GCM1, GIGYF2, GINS1,
GNG13, GNRH1, GP9, GPA33, GPN3, GPS2, GREB1, GSN-AS1, GTF2B, GUCA2A, H2AC13, HCG4B, HCG9, HLA-F, HMGN5, HOXA1, HSPA9, IDE, IFNA21, IL1R2, IQSEC3, ITGAX, JAM3, KCNA3, KCNAB3,
KCNC1, KCNQ1, KEAP1, KIF25-AS1, KIF5A, KIR2DL1, KISS1, KIT, KLF17P1, KRT75, KRTAP1-1, L3MBTL1, LAP3, LCOR, LHFPL6, LIF, LINC00474, LLPH, LMTK1, LMTK2, LOC100129250, LOC729799, LOC730227, LPL, LRRC19,
LSR, LYRM9, MAGEC1, MAGOH, MAGOH2P, MAMLD1, MAP2K3, MAST3, MBP, MED6, MFHAS1, MIA3, MID1IP1, MIP, MIR22HG, MIR9-1HG, MKRN3, MKRN7P, MLLT3, MORC3, MORF4L1, MROH7, MRS2, MSRA, MTERF3,
MTF1, MYB, MYBPC3, MYH11, NCOA1, NEUROD4, NFRKB, NKAIN1, NOS1, NOTCH1, NOVA2, NPTN, NPY6RP, NSD3, NSUN7, NXT1, OBP2A, OR12D2, OR2H1, PABPC3, PACRG, PAFAH1B2, PARP3, PDCD11, PDE4C,
PEX5L, PGF, PIGL, PIM1, PJA1, PLA2G6, PLEKHF1, PLXNB3, PODNL1, POLL, POLR1E, PPP1R12A, PPP2R5B, PREP, PRKAR2A, PTGS2, PTPN22, PYHIN1, RAB21, RAD52, RAD54L, RALGPS1, RAP1B, RASAL2, REPS1,
REV1, RGS2, RIOK2, RMDN3, RNF216, RPL31, RPS6, RSRC2, S1PR2, SATB1, SCP2, SESN1, SH2B2, SH2D1A, SIGLEC15, SIVA1, SLAMF1, SLC35E1, SLC36A1, SLC43A1, SLC66A3, SLC67A1-AS, SLC6A2, SMAD9, SMR3A,
SNN, SNTB2, SPOP, SPX, SSUH2, ST20, ST3GAL1, STK10, STK3, STK38, STS, SYNJ2, SYNRG, TACC1, TAOK1, TAS2R7, TAX1BP1, TBX2, TFAM, THAP11, TMEM238L, TRADD, TRMT11, TRPC2, TRPC6,
TSPO2, UBE2O, VAV3, VEGFD, VIP, VPS53, VTI1B, WAS, WWOX, WWP2, XAB2, ZBTB44, ZC3H13, ZC3H7B, ZFP37, ZFYVE26, ZKSCAN3, ZNF137P, ZNF274, ZNF419, ZNF443, ZNF592, ZNF665, ZNF778, ZZEF1

Down-regulated or lower (300):
NEK2, PMEPA1, GRIP1, H2BC6, AAAS, LPAR4, LIG3, EPB41L4A, IPO9, FOXL1, ATOX1, BBLN, PYGO1, TEX12, TLX3, TARS2, DNASE2, HOXB8, ARHGEF1, UTP18, KCNC2, ZBTB7C, ZNF41, STARD8, TPT1,
CLTC, DBN1, SLC18A1, FLAD1, EIF5A2, CASKIN2, FSTL3, B3GALT1, C1orf21, FNDC8, CDC20, LOC284244, RBMXL2, NDST3, ZNF287, MAP3K20, MAGEH1, DRC11, TBC1D8, CCDC22, CA10, FKRP, PRUNE1, IHH, HMGN2,
GPC5, NTRK1, UNKL, CDKL5, PPIA, ZNF593, NT5DC2, SMIM2, APOC1, GOSR2, SCGB1D1, DNM1, CHM, PACS2, TBC1D22B, LINC00837, RFPL1S, ZNF407, NFKB2, ACE, SLC5A4, EGLN2, FRS3, PHLDB1, NIPSNAP1,
MAGEC3, MSMO1, GABRG3, REX1BD, USH2A, FLJ11710, PURG, ULK2, ORMDL2, DDT, NME1, RPN1, C8orf44, TMEM121, TAGLN2, MEG3, LTBP3, FOXM1, SLCO2B1, MCAT, ZNF771, MPDU1, RBMX, GAS2L1, FRMD4B,
ABCA3, MTUS2, MYH15, ABCB11, PRDM5, HS3ST2, CPEB3, SOX30, LOXL2, SHC1, RADX, NDUFB11, INPP5J, PLEKHA8P1, KIAA0319L, GGA2, RFC5, FOXD3, CRYBA1, RPL41, NBL1, CCAR2, UNC93A, DKK2, ALDH1A1,
RPS18, FLT4, GID4, TNP2, CLBA1, YIPF3, PSMD8, SVIL, RFPL1, GCFC2, ERG28, FBXO24, LIG4, GUF1, SUV39H2, TRPM8, ZNF549, SUSD5, SLC25A42, MMRN1, EVI5, MYO7A, MSL3, ERBB2, XYLB,
GRTP1, KDM5B, ACAP2, MRPS18C, SBF1, H2BC15, KIAA1549L, PAGR1, EEF1A1, IFNA2, MCUB, TGFB2, RASA3, HTN3, SNPH, ATP13A2, NEUROG2, CD207, CDH19, SLC35B1, NIN, AQP4, ATP5PB, NOX4, GPR37L1,
TMOD2, WASHC3, CD44, CLEC4M, PVT1, TJAP1, CCN1, HBP1, GTSE1, GBF1, TGFA, PGGT1B, SSTR5, SLC25A31, MSH4, UBL5, LILRP2, PPIEL, LOC81691, AGFG1, GRB7, EPB41L4A-DT, PTEN, SERF2, NUP160,
ENDOG, EPB41L3, TTC23, SURF2, FHL1, PIWIL1, MRPL33, MAPRE2, KCNK13, FAM131B, SYT1, RPS23, PSPN, ZNF391, YBX3, PCBP2, ADGRB3, MTNR1B, ZNF480, SAP130, VSX1, OPRM1, DIAPH2-AS1, HSD17B10, PAFAH2,
ZNF688, ZMPSTE24, DGKE, ISG20L2, ZXDB, DENND2A, IGF2BP3, EXT1, GPR107, RPL23A, BCR, APOLD1, GRM7, POGK, RBMS2, DHCR7, BRSK2, ZBED4, SLC37A4, ITGB3, HCRTR1, CDKN2B, ADGRL1, CLEC16A, PCYT1A,
AZGP1P1, IL22, EXOG, CSTF2T, SLC18A2, HOXA7, PLEKHM1, GZMH, PXDN, PPEF2, BMP7, FBXL2, ZNF174, PPP4C, TRMT112, GPR85, DHX40, IL17RC, TMEM214, FLT1, HMGCS1, COPG1, TMX4, ADCK2, NECTIN2,
CGREF1, PCDHA10, HPGD, HEXA-AS1, GNAT1, RASSF8, NHP2, CCL23, SFT2D2, AKR1A1, GARNL3, CBR3, SULT4A1, VENTXP1, SDC1, FARSA, IREB2, MCF2L2, CGA, SORCS3, CD37, GADD45GIP1, HOXD12, QRICH1, ISLR
